# Akt1 druginhibition mouse GSE26290 sample 1908

Organism: Mus musculus
Source: Enrichr library Gene Perturbations from GEO
Set type: genes differentially expressed after knockdown, knockout, mutation or overexpression of the named gene
Resource: http://www.ncbi.nlm.nih.gov/geo/

Up-regulated or higher (328):
1110059G02Rik, 2310035P21Rik, 2410006H16Rik, 4833441D16Rik, 4930523C07Rik, 5830407E08Rik, 6720418B01Rik, a, A630023P12Rik, A930002I21Rik, A930024E05Rik, Abca3, Abcg1, Abtb3, Acot10, Actr3b, Aff3, AI503301, Aqp3, Ar, Arap2, Arhgap15, Armcx2, Asap1, Atp10d,
B3gnt5, B4galt4, Bach2, Bambi-ps1, BB182297, Bcl2l11, Bivm, Btg2, Btla, C230085N15Rik, Camk1d, Card6, Ccdc125, Ccl5, Ccr7, Cd27, Cd7, Cd9, Cdc25b, Cdh1, Cdkn1b, Cep97, Cerk, Cldn25, Clybl,
Cmah, Cnga1, Cnr2, Coro7, Cpm, Cpne3, Cradd, Csgalnact1, Ctdsp2, Ctla4, Ctnnd2, Ctss, Ctsz, Cxcr3, Cxcr4, Cyria, D18ERTD232E, D630039A03Rik, Dapl1, Dbp, Ddb2, Ddc, Ddx25, Dennd5a, Depdc1b,
Dgka, Dnajc15, Dpp4, Drc1, Dsc2, Dusp7, Dyrk2, E230008J23Rik, E230032D23Rik, Echdc2, Eif4e3, Elovl6, Emp1, Epsti1, Esr1, Etfbkmt, F2rl1, Faah, Fam117a, Fam78a, Fbxo17, Fcho2, Fgf13, Filip1l, Fkbp1a,
Fnip1, Frat2, Gab3, Gbp2, Gch1, Gimap3, Glul, Gm11346, Gm2682, Gm2a, Gm8369, Gmfg, Gna15, Gpd1l, Gpld1, Gpr146, Gpr15, Gprin3, Gstt2, Gzmk, H2-DMa, H2-DMb2, H2-Oa, H2-Ob, H2-T11-ps,
Hexb, Hip1r, Hvcn1, Icam2, Ifi203, Ifi209, Ifi27l2a, Igfbp4, Il18r1, Il6st, Il7r, Immp2l, Ipcef1, Irak2, Irf4, Itga2, Itga4, Itga6, Itgae, Itgb3, Itgb7, Kcnj8, Kdm3a, Klf2, Klhdc2,
Klhl42, Klhl6, Klrb1f, Klrc3, Lag3, Ldlrap1, Lef1, Lhx2, Limd2, LOC100504120, LOC100504837, Lrrc8c, Ltb, Lypd6b, Lyst, Lzts2, Macrod1, Madd, Man1a, Map3k5, Map6, Mapk12, Mettl27, Mettl8, Mgst2,
Morc1, Ms4a4d, Ms4a6b, Mtmr3, Myadm, Myl10, Myo1c, N4bp2l1, Nacc2, Ncf1, Ndnf, Neurl3, Nfkbia, Ngly1, Nipal1, Myc, Npas2, Nptn, Nrn1, Nsg2, Nt5e, Nxpe3, Orai2, Otud1, P2ry10,
Parp8, Pcmtd2, Pdcd4, Pde2a, Pde3b, Peli1, Pglyrp1, Pgm2l1, Pgpep1l, Phc3, Phf20l1, Phlpp1, Pik3ip1, Pik3r5, Pim2, Pink1, Plekhg2, Plin3, Plxdc2, Poglut1, Ppm1m, Prdx4, Prelid2, Prkca, Prnp,
Pros1, Prss12, Prss30, Prxl2c, Psg17, Pygm, Rab39b, Rabgap1l, Rad52, Rap1gap2, Rasa3, Rasgrp2, Reck, Resf1, Rgs10, Ripor2, Rnf125, Zfp36, S100a1, S1pr1, S1pr4, Samhd1, Sbk1, Scml4, Scpep1,
Sec24a, Selenop, Sell, Selp, Sema4f, Serpina3g, Serpinb1a, Sesn1, Sfn, Sfrp2, Sh3bp5, Slamf6, Slc14a1, Slc15a1, Slc25a45, Slc26a11, Slc28a2, Slc2a6, Slc30a4, Slc35g1, Slc41a2, Slc49a4, Slc6a19, Slco4a1, Slfn2,
Smap2, Smpdl3a, Snhg12, Snhg4, Snord89, Socs2, Socs3, Xdh, Spo11, Ssbp2, Ssh2, St8sia4, Stat4, Stx1a, Syt11, Tanc2, Tbc1d4, Tbxa2r, Tcf7, Tecpr1, Tefm, Tent5a, Tent5c, Tha1, Tle1,
Tlr1, Tmem71, Tmprss13, Tnfaip8l2, Tnfrsf13c, Tnfrsf22, Tnfrsf23, Trgv1, Trgv3, Trgv4, Trib2, Trib3, Trp53inp1, Tsc22d3, Tspan32, Ttyh3, Tubb2b, Twf2, Usp28, Usp48, Vegfc, Wdr82, Ypel3, Zc3h12d, Zfas1,
Zfp280b, Zfp658, Zscan12

Down-regulated or lower (272):
1200015M12Rik, 2310031A07Rik, 2810416G20Rik, 3930401B19Rik, 4930509E16Rik, 4930519L02Rik, 6430571L13Rik, 9530053H05Rik, 9930012K11Rik, A930012O16Rik, Abcb9, Abi3, Acp3, Acvrl1, Adam8, Adgrg3, Adora2b, Adss1, Afp, AI844685, Alcam, Aldh1b1, Anxa3, Apobec1, Arxes2,
Asb2, Avil, Bambi, Bank1, Basp1, BC021614, BC035044, Bco1, Bex6, Bhlhe40, Bmerb1, C230098O21Rik, Ca2, Capn2, Ccl3, Ccl4, Ccr5, Cd160, Cd200r4, Cd244a, Cd300lf, Cd38, Cd6, Cd68, Cd69,
Cdh17, Cdkn1a, Cemip2, Cers6, Chchd10, Chsy1, Coch, Copg2, Coro2a, Cpeb4, Csprs, Ctsd, Ctsg, Cysltr2, D17H6S56E-5, Dapk2, Ddit4, Dennd11, Dixdc1, Dok2, Dusp1, Dusp14, Dynlt5, E430024C06RIK, Edem1,
Egr1, Eif2ak3, Elmo2, Entpd1, Epas1, Exoc3l, F2rl2, Fasl, Fgr, Flt3l, Fmnl3, Fosl1, Fosl2, Frmd4a, Gadd45g, Galnt10, Gbp6, Rgs16, Gem, Gfi1, Glipr1, Gm10482, GM19773, Gm36723, Gngt2,
Gns, Gpd2, Gpr87, Gsdme, Gsn, Gzmd, Gzme, Gzmf, Gzmg, Gzmm, H2-Q10, H2-T24, H3c4, H3c7, Havcr2, Hba-a2, Hbegf, Herc6, Hgfac, Hk2, Hrc, Hsd11b1, Id2, Ifi27, Ifi44,
Ifih1, Ifit1, Ifit2, Ifit3, Ifitm10, Ifitm3, Ifng, Ighg2b, Ighv1-72, Igkv15-103, Igkv6-23, Igkv6-25, Igkv8-30, Igkv9-120, Iglc2, Iglc3, Iglv1, Igsf23, Iigp1, Il10, Il12rb1, Il18bp, Il24, Inpp5d, Ipo11,
Irf7, Irf8, Isg15, Isg20, Itgav, Itgb2, Itpripl2, Jarid2, Jchain, Jdp2, Kctd14, Kdelr3, Khdc1a, Klhl30, Klrb1c, Kmo, Lipg, LOC433053, Lpar6, Lrrk1, Maf, Mcpt8, Mctp2, Med12l, Mgat5,
Mir22hg, Miso1, Mlf1, Mlkl, Mpeg1, Mx1, Mxd1, Mycn, Myo10, Myrf, Nab2, Nedd4, Nedd9, Noxred1, Nrros, Oas1a, Oas3, Oasl2, Oit3, P2ry13, P2ry14, P4ha2, Pak6, Parp12, Pdcd1,
Pdcd1lg2, Pdlim2, Perp, Phlda1, Pik3ap1, Piwil2, Plaat3, Pld4, Plin2, Pmepa1, Ppp1r3b, Ppp2r2c, Prdm1, Prdx5, Prf1, Ptk2b, Pxn, Qpct, Rab20, Rab27b, Rasl11b, Rfc3, Rfx4, Rhob, Rhoq,
Rnd1, Rnf128, Rsad2, Rtp4, Scin, Sema7a, Serpinb9, Serpine2, Sfmbt2, Spp1, Sh2d2a, Sh2d5, Slamf7, Slc12a4, Slc16a6, Slc4a10, Slfn10, Slfn8, Smim3, Soat2, Sord, Sp4, Spats2, Speer1h, Stk32c,
Stx7, Styk1, Tbc1d2b, Tgm2, Tmem106a, Tmem14a, Tmem40, Tnfrsf8, Tnfrsf9, Trim16, Trp53inp2, Tspoap1, Tuba8, Tubb6, Ugt1a10, Usp18, Vav3, Zbp1, Zbtb32, Zcchc24, Zfand4, Zswim7

Study: GSE26290
